Set: CPC015 MCF7 24H-oxibendazole-10.0
Species: Homo sapiens
Database: Enrichr library LINCS L1000 Chem Pert
Set type: genes differentially expressed after treatment with a drug or compound
Resource: https://clue.io/

Up-regulated or higher (63):
- ABCC6 (ATP binding cassette subfamily C member 6)
- ADCK2 (aarF domain containing kinase 2)
- AKIRIN2-AS1
- ANGEL2 (angel homolog 2)
- ANKRA2 (ankyrin repeat family A member 2)
- ARHGEF10 (Rho guanine nucleotide exchange factor 10)
- ART3 (ADP-ribosyltransferase 3 (inactive))
- ATG12 (autophagy related 12)
- ATP2B3 (ATPase plasma membrane Ca2+ transporting 3)
- ATRAID (all-trans retinoic acid induced differentiation factor)
- ATRX (ATRX chromatin remodeler)
- B3GALT2 (beta-1,3-galactosyltransferase 2)
- BAZ2A (bromodomain adjacent to zinc finger domain 2A)
- BCLAF1 (BCL2 associated transcription factor 1)
- BHLHE40 (basic helix-loop-helix family member e40)
- BNIP3 (BCL2 interacting protein 3)
- CAND1 (cullin associated and neddylation dissociated 1)
- CAND2 (cullin associated and neddylation dissociated 2 (putative))
- CCND2 (cyclin D2)
- CDC40 (cell division cycle 40)
- CDK17 (cyclin dependent kinase 17)
- CEP104 (centrosomal protein 104)
- CHRNA4 (cholinergic receptor nicotinic alpha 4 subunit)
- CLDN7 (claudin 7)
- CTSB (cathepsin B)
- CUL9 (cullin 9)
- CYLD (CYLD lysine 63 deubiquitinase)
- CYP3A43 (cytochrome P450 family 3 subfamily A member 43)
- DTNB (dystrobrevin beta)
- EIF4E (eukaryotic translation initiation factor 4E)
- EPHA3 (EPH receptor A3)
- FGF5 (fibroblast growth factor 5)
- GPR65 (G protein-coupled receptor 65)
- GPRASP3 (G protein-coupled receptor associated sorting protein family member 3)
- HSP90B1 (heat shock protein 90 beta family member 1)
- KCNJ5 (potassium inwardly rectifying channel subfamily J member 5)
- KLHL21 (kelch like family member 21)
- LAMP5 (lysosome associated membrane protein 5)
- LINC00574 (long independently transcribed non-coding RNA 574)
- ME2 (malic enzyme 2)
- MTMR4 (myotubularin related protein 4)
- NPRL3 (NPR3 like, GATOR1 complex subunit)
- NRG1 (neuregulin 1)
- OGFOD1 (2-oxoglutarate and iron dependent oxygenase domain containing 1)
- OR2W1 (olfactory receptor family 2 subfamily W member 1)
- OTOF (otoferlin)
- OXCT1 (3-oxoacid CoA-transferase 1)
- PDE4A (phosphodiesterase 4A)
- PIGB (phosphatidylinositol glycan anchor biosynthesis class B)
- PNP (purine nucleoside phosphorylase)
- PRPF18 (pre-mRNA processing factor 18)
- PTPRB (protein tyrosine phosphatase receptor type B)
- RAB14 (RAB14, member RAS oncogene family)
- RABGAP1 (RAB GTPase activating protein 1)
- RAD50 (RAD50 double strand break repair protein)
- RPN1 (ribophorin I)
- SH3BP5 (SH3 domain binding protein 5)
- SPDL1 (spindle apparatus coiled-coil protein 1)
- SYK (spleen associated tyrosine kinase)
- TAF1A (TATA-box binding protein associated factor, RNA polymerase I subunit A)
- TPI1 (triosephosphate isomerase 1)
- ULK2 (unc-51 like autophagy activating kinase 2)
- ZNF443 (zinc finger protein 443)

Down-regulated or lower (103):
ABCG1 ACTB ADAM5 ADAMTS7 ADRB2 AGK AGPAT5 AKAP7 AMD1 ANK2 ANKRD12 ANO10 ANXA3 ARTN ATP2A3 ATP2C1 BBLN BNC2 CALCRL CASKIN2 CBLL1 CCDC15 CCL5 CD24 CD81
CDK4 CDT1 CEP97 CES3 CLEC5A CLIC4 CLN3 CNOT4 COCH COPS7B CREBBP CSNK1D CYP1A1 DCAKD DCHS2 DCLK1 DDX27 DECR1 DHX9 DNAH17 DNAJC2 DPM3 DUSP3 DUT EDA
EHMT1 EP300 ERBB2 ERC2-IT1 ETF1 EXO5 EYA2 FEZ2 FLAD1 FOLH1 GRN HGFAC HUS1 IGFBP1 IMPDH1 ITCH KCNA10 KCNA2 KCND3 KHDC4 LAGE3 LHCGR LRRC41 LSR MNAT1
MTCL1 MYDGF MYL9 NRCAM NSUN6 PGGHG PIP4K2B PKLR PRKCI PSME2 RAI14 RALA RBM15B REEP4 RPA1 RREB1 RSRP1 SYPL1 TBC1D13 TMEM109 TMEM258 TMEM267 TPD52L2 WASF3 WNT6
ZNF132 ZNF451 ZNF586
